Organism: Homo sapiens
Source: Harmonizome dataset LINCS L1000 CMAP Signatures of Differentially Expressed Genes for Small Molecules
Set type: small molecule perturbation
Association: gene-small molecule associations by differential expression of gene following small molecule perturbation
Measurement: gene expression by L1000 assay

Increased expression (27):
- IER5 (immediate early response 5)
- BIK (BCL2 interacting killer)
- TFAP2B (transcription factor AP-2 beta)
- MIR22HG (MIR22 host gene)
- F13A1 (coagulation factor XIII A chain)
- TNFAIP3 (TNF alpha induced protein 3)
- LTBP1 (latent transforming growth factor beta binding protein 1)
- 1060P11.3
- GADD45A (growth arrest and DNA damage inducible alpha)
- ZC3H12A (zinc finger CCCH-type containing 12A)
- NELL2 (neural EGFL like 2)
- H2BC21 (H2B clustered histone 21)
- HOXA10 (homeobox A10)
- FAS (Fas cell surface death receptor)
- FSCN1 (fascin actin-bundling protein 1)
- CXCL8 (C-X-C motif chemokine ligand 8)
- CLU (clusterin)
- PHLDA2 (pleckstrin homology like domain family A member 2)
- YBX3 (Y-box binding protein 3)
- CDKN1A (cyclin dependent kinase inhibitor 1A)
- KRT23 (keratin 23)
- HMOX1 (heme oxygenase 1)
- COL4A5 (collagen type IV alpha 5 chain)
- BTG2 (BTG anti-proliferation factor 2)
- DDIT4 (DNA damage inducible transcript 4)
- PLK2 (polo like kinase 2)
- GDF15 (growth differentiation factor 15)

Decreased expression (66):
- ADH1B (alcohol dehydrogenase 1B (class I), beta polypeptide)
- ARL6IP1 (ARL6 interacting reticulophagy regulator 1)
- ASF1B (anti-silencing function 1B histone chaperone)
- ASPM (assembly factor for spindle microtubules)
- ATAD2 (ATPase family AAA domain containing 2)
- AURKB (aurora kinase B)
- BARD1 (BRCA1 associated RING domain 1)
- BIRC5 (baculoviral IAP repeat containing 5)
- BUB1 (BUB1 mitotic checkpoint serine/threonine kinase)
- CCNA2 (cyclin A2)
- CCNF (cyclin F)
- CDCA3 (cell division cycle associated 3)
- CDCA8 (cell division cycle associated 8)
- CDK1 (cyclin dependent kinase 1)
- CENPA (centromere protein A)
- CENPF (centromere protein F)
- CENPN (centromere protein N)
- CENPU (centromere protein U)
- CIT (citron rho-interacting serine/threonine kinase)
- DLGAP5 (DLG associated protein 5)
- DTL (denticleless E3 ubiquitin protein ligase adapter)
- ESPL1 (extra spindle pole bodies like 1, separase)
- FANCI (FA complementation group I)
- FBXO5 (F-box protein 5)
- FOXM1 (forkhead box M1)
- GINS2 (GINS complex subunit 2)
- GTSE1 (G2 and S-phase expressed 1)
- HERC5 (HECT and RLD domain containing E3 ubiquitin protein ligase 5)
- HJURP (Holliday junction recognition protein)
- HMMR (hyaluronan mediated motility receptor)
- JCHAIN (joining chain of multimeric IgA and IgM)
- KIF11 (kinesin family member 11)
- KIF14 (kinesin family member 14)
- KIF15 (kinesin family member 15)
- KIF18B (kinesin family member 18B)
- KIF2C (kinesin family member 2C)
- KIF4A (kinesin family member 4A)
- MBP (myelin basic protein)
- MELK (maternal embryonic leucine zipper kinase)
- MKI67 (marker of proliferation Ki-67)
- MYBL1 (MYB proto-oncogene like 1)
- NCAPG (non-SMC condensin I complex subunit G)
- NCAPG2 (non-SMC condensin II complex subunit G2)
- NCAPH (non-SMC condensin I complex subunit H)
- NDC80 (NDC80 kinetochore complex component)
- NEIL3 (nei like DNA glycosylase 3)
- NEK2 (NIMA related kinase 2)
- NEMP1 (nuclear envelope integral membrane protein 1)
- NUSAP1 (nucleolar and spindle associated protein 1)
- PBK (PDZ binding kinase)
- PIMREG (PICALM interacting mitotic regulator)
- PLK1 (polo like kinase 1)
- POLE2 (DNA polymerase epsilon 2, accessory subunit)
- PRC1 (protein regulator of cytokinesis 1)
- PTTG1 (PTTG1 regulator of sister chromatid separation, securin)
- RACGAP1 (Rac GTPase activating protein 1)
- RAD51AP1 (RAD51 associated protein 1)
- RNASE4 (ribonuclease A family member 4)
- SPC25 (SPC25 component of NDC80 kinetochore complex)
- TACC3 (transforming acidic coiled-coil containing protein 3)
- TMPO (thymopoietin)
- TOP2A (DNA topoisomerase II alpha)
- TPX2 (TPX2 microtubule nucleation factor)
- TROAP (trophinin associated protein)
- TTK (TTK protein kinase)
- UBE2C (ubiquitin conjugating enzyme E2 C)

Gene list: BRD-K62609077_-666_MCF7_24.0_h_10.0_um
